# LJP006 SKBR3 24H-geldanamycin-10

Organism: Homo sapiens
Source: Enrichr library LINCS L1000 Chem Pert
Set type: genes differentially expressed after treatment with a drug or compound
Resource: https://clue.io/

Up-regulated or higher (88):
ATF7IP2, ABCC6, AUTS2, SATB1, CFB, JMJD6, ELF5, ATXN1, SLC39A8, ANKMY2, MBNL2, ZCCHC14, MAN1A1, CHORDC1, UBXN7, ATMIN, MS4A3, AZU1, AFF1, GNE, GDF15, DYNLT3, NRIP3, CEMIP, SFRP1,
EXPH5, CCDC28A, CGA, LCN2, KIT, MAGEA12, HSPA2, MATN2, FXR1, RGS5, CD74, CD9, CD55, PDCD4, CEACAM6, HMGCS1, CCL20, ACSM3, TENT5A, SLC5A3, JADE2, SLC38A4, DNAJB1, HSPA8, GNA15,
DLK1, OXTR, EGF, ARG1, CREB3L2, CSRP2, SDCBP, ABCA1, TOMM34, TPBG, GSTM3, ITPRID2, CLEC11A, TGIF1, SIK1, ERBB4, SLC2A3, TBX3, F3, SERPINH1, DNAJA1, DENND1B, DAB2, QPRT, NUCB2,
PLAGL1, ZNF292, ROBO1, ZNF91, ACKR3, STK26, HSPA6, NFAT5, MAGED1, HTRA1, BCL11A, AMPD3, COL4A5

Down-regulated or lower (77):
- S100A7 (S100 calcium binding protein A7)
- IER3 (immediate early response 3)
- ID2 (inhibitor of DNA binding 2)
- PPIF (peptidylprolyl isomerase F)
- CYP1B1 (cytochrome P450 family 1 subfamily B member 1)
- TFRC (transferrin receptor)
- MRPL12 (mitochondrial ribosomal protein L12)
- FABP5 (fatty acid binding protein 5)
- CHST2 (carbohydrate sulfotransferase 2)
- GPM6A (glycoprotein M6A)
- LY96 (lymphocyte antigen 96)
- CYCS (cytochrome c, somatic)
- PLN (phospholamban)
- PTGDS (prostaglandin D2 synthase)
- EMP1 (epithelial membrane protein 1)
- E2F2 (E2F transcription factor 2)
- PLEKHM1 (pleckstrin homology and RUN domain containing M1)
- GALE (UDP-galactose-4-epimerase)
- SFRP4 (secreted frizzled related protein 4)
- ANXA10 (annexin A10)
- CRIP2 (cysteine rich protein 2)
- CCL2 (C-C motif chemokine ligand 2)
- SCO2 (synthesis of cytochrome C oxidase 2)
- PALLD (palladin, cytoskeletal associated protein)
- CDC25A (cell division cycle 25A)
- DLD (dihydrolipoamide dehydrogenase)
- TWF2 (twinfilin actin binding protein 2)
- RFC2 (replication factor C subunit 2)
- TMSB15A (thymosin beta 15A)
- PHLDA2 (pleckstrin homology like domain family A member 2)
- NFIB (nuclear factor I B)
- GAS1 (growth arrest specific 1)
- LSR (lipolysis stimulated lipoprotein receptor)
- NRN1 (neuritin 1)
- CDCA4 (cell division cycle associated 4)
- GPI (glucose-6-phosphate isomerase)
- HNRNPAB (heterogeneous nuclear ribonucleoprotein A/B)
- CIRBP (cold inducible RNA binding protein)
- JPT1 (Jupiter microtubule associated homolog 1)
- CD320 (CD320 molecule)
- PNP (purine nucleoside phosphorylase)
- NPY1R (neuropeptide Y receptor Y1)
- POLR2L (RNA polymerase II, I and III subunit L)
- TMEM223 (transmembrane protein 223)
- EIF4EBP1 (eukaryotic translation initiation factor 4E binding protein 1)
- BST2 (bone marrow stromal cell antigen 2)
- CSRP1 (cysteine and glycine rich protein 1)
- PPA1 (inorganic pyrophosphatase 1)
- FXYD6 (FXYD domain containing ion transport regulator 6)
- BHLHE41 (basic helix-loop-helix family member e41)
- TXNL4A (thioredoxin like 4A)
- CSTA (cystatin A)
- MYBL2 (MYB proto-oncogene like 2)
- LIG1 (DNA ligase 1)
- PRKCD (protein kinase C delta)
- ECI1 (enoyl-CoA delta isomerase 1)
- TM4SF1 (transmembrane 4 L six family member 1)
- PAFAH1B3 (platelet activating factor acetylhydrolase 1b catalytic subunit 3)
- DUT (deoxyuridine triphosphatase)
- MARCKSL1 (MARCKS like 1)
- KLF4 (KLF transcription factor 4)
- KRT7 (keratin 7)
- ID3 (inhibitor of DNA binding 3)
- AKR1B10 (aldo-keto reductase family 1 member B10)
- PMEPA1 (prostate transmembrane protein, androgen induced 1)
- SERPINE1 (serpin family E member 1)
- PXMP2 (peroxisomal membrane protein 2)
- NFKBIA (NFKB inhibitor alpha)
- INHBB (inhibin subunit beta B)
- SPON1 (spondin 1)
- GMFB (glia maturation factor beta)
- H1-2 (H1.2 linker histone, cluster member)
- CRIP1 (cysteine rich protein 1)
- AKT1 (AKT serine/threonine kinase 1)
- SNRPE (small nuclear ribonucleoprotein polypeptide E)
- TSPAN4 (tetraspanin 4)
- MRPS16 (mitochondrial ribosomal protein S16)
